Organism: Homo sapiens
Source: Harmonizome dataset Tahoe Therapeutics Tahoe 100M Perturbation Atlas
Set type: drug perturbation
Association: gene-drug perturbation associations by differential expression of gene following drug perturbation
Measurement: gene expression by RNA-seq

Increased expression (100):
GAPDH, HSP90B1, HSPA5, VIM, PTMA, IGFBP3, TMSB10, CXCL8, PABPC1, FTH1, RASSF8, HSPD1, FN1, HSP90AB1, PDIA3, RPL35A, FTL, GPRC5A, RBPJ, SPAG9, PGK1, B2M, PDGFA, RPS8, S100A6,
ERO1A, PDIA6, SERPINE2, EIF4A1, EIF1, S100A10, OGA, DDIT4, P4HB, GNAS, HILPDA, CANX, RPL23, SLC38A2, RAI1, RPL12, NUCKS1, MXI1, PFN1, FAM13A, RPLP1, RPS4X, RPL19, LMAN1, GARS1,
PHLDA1, SEMA3A, CALR, KPNB1, NAP1L1, RPS12, KMT2E, GRB10, RPS14, GOLGA4, RPL8, RPLP0, HLA-A, RPL34, UBA6, TOP2A, INHBA, YBX1, RPL11, BIRC6, LMNA, ZNF292, RPS19, IL6, RPS6,
RPS27A, HELZ, ANP32B, PDIA4, COPA, RPS27, ISG15, PRKD3, CXCL1, RPL13A, NQO1, RBMS3, RPS23, RPL17-C18orf32, PCBP2, CITED2, TOMM20, KMT2C, OASL, CBX3, TNFAIP3, TENT5A, MTHFD2, RPL18, SCD

Decreased expression (100):
PDE10A, CDH11, GRAMD1B, GDA, PDE4D, EFNA5, PITPNC1, PDLIM5, KYNU, SAMD4A, TXNRD1, IMMP2L, COL4A5, DOCK4, EXT1, ADGRD1, PCBP3, MAML3, CD55, ASPH, DST, ADARB2, HSPA8, SPOCK1, DYNC1H1,
COL8A1, SPTBN1, ZSWIM6, DOCK5, RPH3AL, MYOF, AUTS2, BCAR3, RPS2, CDH13, SMOC1, NALF1, CFLAR, PSD3, EEF1A1, TRIO, TM4SF1, GLIS3, NRCAM, PLCB1, CLTC, EPB41L3, ALPK2, SLC2A13, DPP10,
PLCB4, ANTXR1, RAB3B, PTPRM, SLC7A2, GREM2, TGFBI, SLC7A11, TBXT, FMNL2, TUSC3, PPFIBP1, RAD51B, SMYD3, LAMC1, INTS6, RGS2, PHLDB2, SORBS2, CTSL, PRKN, FLNB, TFPI2, RABGAP1L, PARP4,
WWTR1, RAB10, CACNA2D3, CTIF, RPS18, BMP6, CSGALNACT1, MACF1, DGKD, ARHGAP29, NCAM1, NTN4, SFPQ, PRRC2B, TNPO1, ITGA2, ARL15, NPAS2, BDNF, ADARB1, AGAP1, MPP2, TEAD1, PM20D1, CARD16

Gene set: Nimesulide_NCI-H460
Nimesulide perturbation in NCI-H460 cell line (Tahoe Therapeutics)
